Gene set: 3hr tiopronin
Species: Rattus norvegicus
Database: Enrichr library TG GATES 2020
Set type: genes differentially expressed in rat or human cells and tissues after a compound
Resource: https://toxico.nibiohn.go.jp/english/

Genes (285):
Abhd5, Abracl, Acer2, Ackr2, Acvr1, Adora2a, Aebp2, Aff4, Ankrd33b, Ankrd45, Apol7a, Apol9a, Arhgap35, Arrdc3, Aspm, Atp2b2, Bcl2l11, Bcl6, Bcl6b, Bhlha15, Bmp4, Brd1, Bub1, C10h5orf15, C1galt1,
Cacybp, Caprin1, Cbx1, Ccdc77, Ccnd1, Cdc73, Cdk13, Cdkl5, Cenpf, Cenpk, Cfl2, Cflar, Chac2, Chrna2, Cish, Cited2, Clca2, Clec10a, Cnot6l, Commd1, Cpne8, Cpsf6, Crebzf, Crls1, Cstf3,
Ctr9, Cuedc2, Cxcl1, Cxhxorf38, Cyyr1, Ddhd1, Ddx60, Dhx36, Dhx9, Dipk1a, Dipk2a, Dnm1l, Dyrk2, Ecpas, Eepd1, Efna5, Efr3a, Egr1, Eif4ebp3, Elf1, Epb41l5, Fam89a, Fat1, Fbxo11, Fbxo46,
Fkbp3, Fmo1, Fmo2, Fmo3, Fsd1l, Fxr1, Fyttd1, Gadd45g, Gapdhs, Gast, Gclc, Gclm, Got1, Gpn2, Gpsm2, Hamp, Hdip1, Heatr3, Herc3, Hhex, Hnrnpd, Hook3, Hycc2, Icam2, Ift54,
Igtp, Il1a, Il20rb, Il6r, Inhba, Inpp5f, Irf2, Itga6, Itgav, Itgb3bp, Junb, Kctd6, Kif20b, Kitlg, Klf10, Kpna4, Krt10, Lactb2, Leo1, Lin54, LOC100910319, LOC100912151, LOC102548988, Lox, Lpgat1,
Lpin1, Lrrn4, Luc7l3, Maf1, Magohb, Mal2, Mbnl1, Mbp, Mcm10, Mcm4, Mcm6, Mga, Mocos, Mt2, Mterf2, Mtf2, Mup4l1, Myc, Mylip, Naa15, Nacc2, Nbea, Ndufaf4, Nfe2l2, Nfkbiz,
Nhsl2, Nr1d1, Nrip1, Nsd3, Nsmce2, Nudt4, Nufip2, Nup153, Obi1, Obp3, Paip1, Pak1ip1, Paqr8, Pard3, Pbrm1, Pcf11, Pcsk9, Pcyox1, Pdcd4, Pdlim1, Phf6, Phlda3, Phldb2, Pik3c2a, Pip4p2,
Pkmyt1, Pkn2, Plcxd2, Plin5, Pnrc2, Polm, Ppp1r12a, Ppp1r2, Ppp3r1, Ppp4r2, Pptc7, Praf2, Prnp, Prps2, Psip1, Ptprc, Qrich1, Rab30, Rapgef5, Rassf3, Rb1, Rbl1, Rbm26, Rcbtb1, Retreg1,
Rffl, Rhbdl3, Rin2, Rpl26l1, Rps6ka4, Rrm1, Rufy3, Scaf11, Sclt1, Sdhaf3, Serpine2, Sgk1, Shank2, Shcbp1, Simc1, Slc24a2, Slc25a15, Slc25a16, Slc25a25, Slc25a46, Slc30a1, Slc34a2, Slc41a3, Slfn3, Sltm,
Slu7, Snapc3, Snx19, Snx27, Son, Sorl1, Sox7, Spidr, Srpk3, Srsf10, Ssb, Steep1, Syncrip, Tbl1xr1, Tcerg1, Tcf19, Tcf7l2, Tent2, Thoc1, Timcc, Tmcc2, Tob2, Tom1l2, Top2a, Tp53rka,
Traf6, Trim59, Trio, Trpm7, Ttc8, Tubb2a, Tubb4b, Ube2h, Ubn1, Usp15, Usp25, Usp33, Utp25, Vasn, Vezf1, Vgll4, Vil1, Vrk1, Wars1, Wfdc2, Wwc1, Wwc2, Wwc3, Xiap, Zbtb18,
Zbtb22, Zcrb1, Zfhx3, Zfhx4, Zfp317, Zfp367, Zfp423, Zfp512b, Zfp655, Zmym2
